Organism: Homo sapiens
Source: Harmonizome dataset DeepCoverMOA Drug Mechanisms of Action
Set type: drug perturbation
Association: gene-small molecule associations by differential expression of gene following small molecule perturbation
Measurement: protein expression by mass spectrometry

High expression (99):
PTPRB, SULF2, SAXO6, CCDC57, NIN, PGK2, NAV2, UCHL5, FAM185A, CELSR2, PDE7A, MAP3K11, GALNT18, FSIP2, PRKAA2, SLC35B1, ZNF444, ZSCAN32, SERF2, GPATCH2L, TIMM22, IER3IP1, LMBR1, ZNF226, HEMK2,
MYBPC1, ZNF799, TMCO6, DPYSL2, UHMK1, C19orf47, FBXW2, SMPD1, MIIP, ZXDB, SCARA3, CLIC6, SP140, ZBTB17, ORC3, RERE, ALDH1A3, ATP8B2, MKS1, ERCC8, C2CD4C, RITA1, N4BP2L2, METAP1D, ITFG2,
MSRB2, ANKRD20A4P, SUPT7L, CPEB3, SLC25A26, LGALSL, RARG, RTN4R, HOXA9, TLE1, TNFAIP1, KAT5, DCAF10, SNX24, VAV1, SC5D, AAMDC, CEP112, CBLC, CDC42EP3, PABPN1, CDC26, GPN3, COA3, SPHK2,
VAMP8, RPL10, RPGR, EWSR1, PPP1R14B, CNKSR1, ZNF417, HAS3, NKIRAS2, MVB12B, ZFP36L1, ZNF195, H3C1, PHAF1, HAUS7, NOL12, CTNND2, NEK2, VCF1, CAMKMT, TRANK1, MKRN4P, ARL14EPL, BACH2

Low expression (100):
KLHL23, PIP, AZGP1, KPNA5, SBSN, NCAM1, ECM1, LRP12, MARVELD3, PABIR1, PHLDA3, PTGES, GPANK1, COL17A1, CLIC3, BBS1, F13A1, CCNQ, PTTG1IP, PPP2R5C, PLEKHH1, CASZ1, SPPL3, TMEM192, PRKCH,
CCDC112, HAL, SESTD1, TMEM94, CLASP2, CERK, RGN, NR1H2, CPAP, SLC6A8, TMEM64, DPY19L2, RABEP2, PCGF3, SPIRE1, ZNF250, ZNF446, HNF4A, NUDT18, AKR1C3, CRYBG2, OPHN1, COBL, HAUS1, ARID5B,
TIMM10B, BMPR1B, SERINC3, ZNF264, TRERF1, GJB3, GPBP1L1, FER1L5, DMWD, PCSK9, ZNF320, IFT52, SLC7A2, BSN, SEC11C, ZNF611, KPTN, MYH7B, SLC43A3, ETV6, FBXW4, RCAN3, ZNF808, P4HA1, ATE1,
CYB561, CES2, PPM1L, BLTP2, ZNF397, FBF1, TMEM120B, MTF1, ARL6IP6, TM2D3, ZNF100, CENPK, S100A14, NR2C1, SLC26A6, SPIN2B, SLC39A4, BMAL1, PET100, PRUNE2, ABCB4, EXT1, PML, SAMTOR, MCTP2

Gene list: Alosetron
Link: https://pubchem.ncbi.nlm.nih.gov/compound/2099
